Set: Chicago Sky Blue 6B-3266
Species: Homo sapiens
Database: Enrichr library Old CMAP
Set type: genes differentially expressed after treatment with a drug or compound
Resource: http://www.broadinstitute.org/cmap/

Up-regulated or higher (100):
G3BP1, PI4K2A, HOXD1, TRIM36, STARD13, LOC171220, KCTD17, NRSN2, PRKAA1, CDC25C, MUC3A, ATP11A, ADAM22, PIM2, SERPINF1, SAP30L-AS1, FRMD4A, NUMA1, KITLG, TGM2, RAB6A, BTD, GAMT, ACAA2, FKBP14,
SNX13, PLAC4, TMPO, PARD6B, GLB1L, GP5, IL5RA, SH3BP2, RPL10L, TLK1, CASP2, MAX, CC2D1A, INPP5B, DNAJA4, RFXAP, SAFB, HEY2, LRRFIP1, CEACAM5, EPHB2, DSC2, ACTN2, MR1, SLC13A2,
PCDHGA8, PDCD2, PCDHA5, TAOK2, PDLIM5, GAL, PARP3, PLTP, NAB1, CACYBP, PORCN, NBL1, APLP2, PCDHB3, MMRN2, ZNF589, SOS2, ASPH, EDRF1, SH3GL3, MOCS3, DTNA, CPNE7, EIF5A, RAD54B,
PLAU, HLA-DQB1, JUN, GZMK, PPP2R3A, FAM30A, HP1BP3, MAPK8, MAOB, GUSBP3, GLYR1, AKT3, PHLPP1, ENTPD4, TADA2A, COL11A2, DNAJB5, LRP2, ONECUT2, PPP4R4, AMFR, PDE4C, MED16, BMP5, MOCS1

Down-regulated or lower (100):
- ABL2 (ABL proto-oncogene 2, non-receptor tyrosine kinase)
- ACADS (acyl-CoA dehydrogenase short chain)
- ADAP2 (ArfGAP with dual PH domains 2)
- ADGRG2 (adhesion G protein-coupled receptor G2)
- AMT (aminomethyltransferase)
- APLP1 (amyloid beta precursor like protein 1)
- BAHD1 (bromo adjacent homology domain containing 1)
- BAP1 (BRCA1 associated deubiquitinase 1)
- BFSP1 (beaded filament structural protein 1)
- C19orf73 (chromosome 19 open reading frame 73)
- C1orf35 (chromosome 1 open reading frame 35)
- CATSPERZ (catsper channel auxiliary subunit zeta)
- CBX4 (chromobox 4)
- CCDC85C (coiled-coil domain containing 85C)
- CCNO (cyclin O)
- CLCN6 (Cl-/H+ antiporter 6)
- CLIP4 (CAP-Gly domain containing linker protein family member 4)
- CNKSR1 (connector enhancer of kinase suppressor of Ras 1)
- DCAF4 (DDB1 and CUL4 associated factor 4)
- DDX31 (DEAD-box helicase 31)
- DDX51 (DEAD-box helicase 51)
- DGKE (diacylglycerol kinase epsilon)
- ERN2 (endoplasmic reticulum to nucleus signaling 2)
- ERO1A (endoplasmic reticulum oxidoreductase 1 alpha)
- EXD3 (exonuclease 3'-5' domain containing 3)
- F2R (coagulation factor II thrombin receptor)
- FKBP1B (FKBP prolyl isomerase 1B)
- GALNT12 (polypeptide N-acetylgalactosaminyltransferase 12)
- GATA4 (GATA binding protein 4)
- GMIP (GEM interacting protein)
- GNAZ (G protein subunit alpha z)
- GNG4 (G protein subunit gamma 4)
- GPR27 (G protein-coupled receptor 27)
- GRB7 (growth factor receptor bound protein 7)
- GTF2F2 (general transcription factor IIF subunit 2)
- H3C2 (H3 clustered histone 2)
- HDAC7 (histone deacetylase 7)
- HGSNAT (heparan-alpha-glucosaminide N-acetyltransferase)
- HMOX1 (heme oxygenase 1)
- HPN (hepsin)
- IFT88 (intraflagellar transport 88)
- IL4R (interleukin 4 receptor)
- IPO8 (importin 8)
- ITGA10 (integrin subunit alpha 10)
- ITGA3 (integrin subunit alpha 3)
- KIF13B (kinesin family member 13B)
- KLF7 (KLF transcription factor 7)
- LOC729799
- MACF1 (microtubule actin crosslinking factor 1)
- MAP1S (microtubule associated protein 1S)
- MATK (megakaryocyte-associated tyrosine kinase)
- MC1R (melanocortin 1 receptor)
- MEFV (MEFV innate immunity regulator, pyrin)
- MLLT11 (MLLT11 transcription factor 7 cofactor)
- NEO1 (neogenin 1)
- NFKBIL1 (NFKB inhibitor like 1)
- NIPAL2 (NIPA like domain containing 2)
- NXPH4 (neurexophilin 4)
- OVOL1 (ovo like transcriptional repressor 1)
- PAFAH1B2 (platelet activating factor acetylhydrolase 1b catalytic subunit 2)
- PDE12 (phosphodiesterase 12)
- PGBD5 (piggyBac transposable element derived 5)
- PIGL (phosphatidylinositol glycan anchor biosynthesis class L)
- PIK3C2B (phosphatidylinositol-4-phosphate 3-kinase catalytic subunit type 2 beta)
- PIM1 (Pim-1 proto-oncogene, serine/threonine kinase)
- POLL (DNA polymerase lambda)
- PSKH1 (protein serine kinase H1)
- PTPN14 (protein tyrosine phosphatase non-receptor type 14)
- RAB3A (RAB3A, member RAS oncogene family)
- RHBDD3 (rhomboid domain containing 3)
- RIGI (RNA sensor RIG-I)
- RNF122 (ring finger protein 122)
- RPGR (retinitis pigmentosa GTPase regulator)
- SAMHD1 (SAM and HD domain containing deoxynucleoside triphosphate triphosphohydrolase 1)
- SCAMP5 (secretory carrier membrane protein 5)
- SCGB2A2 (secretoglobin family 2A member 2)
- SCN1B (sodium voltage-gated channel beta subunit 1)
- SECTM1 (secreted and transmembrane 1)
- SLC3A1 (solute carrier family 3 member 1)
- SLC44A1 (solute carrier family 44 member 1)
- SLC52A1 (solute carrier family 52 member 1)
- SPACA9 (sperm acrosome associated 9)
- SPAG7 (sperm associated antigen 7)
- STAG3L1 (STAG3 cohesin complex component like 1 (pseudogene))
- STRN (striatin)
- SUPT5H (SPT5 homolog, DSIF elongation factor subunit)
- TAOK1 (TAO kinase 1)
- TCTN1 (tectonic family member 1)
- TM6SF1 (transmembrane 6 superfamily member 1)
- TMA16 (translation machinery associated 16 homolog)
- TOM1 (target of myb1 membrane trafficking protein)
- TPT1P8 (TPT1 pseudogene 8)
- TRPV1 (transient receptor potential cation channel subfamily V member 1)
- TUBA3C (tubulin alpha 3c)
- UNC93B1 (unc-93B1 regulator of TLR signaling)
- VEGFB (vascular endothelial growth factor B)
- VEGFC (vascular endothelial growth factor C)
- ZNF212 (zinc finger protein 212)
- ZNF219 (zinc finger protein 219)
- ZNF516 (zinc finger protein 516)
